Organism: Homo sapiens
Source: Harmonizome dataset LINCS L1000 CMAP Signatures of Differentially Expressed Genes for Small Molecules
Set type: small molecule perturbation
Association: gene-small molecule associations by differential expression of gene following small molecule perturbation
Measurement: gene expression by L1000 assay

Increased expression (82):
- 1060P11.3
- ADM (adrenomedullin)
- ALOX5AP (arachidonate 5-lipoxygenase activating protein)
- ATF3 (activating transcription factor 3)
- AUTS2 (activator of transcription and developmental regulator AUTS2)
- BAG3 (BAG cochaperone 3)
- BTG2 (BTG anti-proliferation factor 2)
- CCL4 (C-C motif chemokine ligand 4)
- CDK14 (cyclin dependent kinase 14)
- CHI3L1 (chitinase 3 like 1)
- COL10A1 (collagen type X alpha 1 chain)
- COL9A2 (collagen type IX alpha 2 chain)
- COXFA4L2 (cytochrome c oxidase hypoxia associated subunit FA4L2)
- CTSB (cathepsin B)
- CXCR4 (C-X-C motif chemokine receptor 4)
- DDIT3 (DNA damage inducible transcript 3)
- DENND1B (DENN domain containing 1B)
- DNAJB1 (DnaJ heat shock protein family (Hsp40) member B1)
- DUSP1 (dual specificity phosphatase 1)
- DUSP2 (dual specificity phosphatase 2)
- EGR1 (early growth response 1)
- EIF1 (eukaryotic translation initiation factor 1)
- FBP1 (fructose-bisphosphatase 1)
- FGL2 (fibrinogen like 2)
- FOS (Fos proto-oncogene, AP-1 transcription factor subunit)
- FOSB (FosB proto-oncogene, AP-1 transcription factor subunit)
- GAB2 (GRB2 associated binding protein 2)
- GPNMB (glycoprotein nmb)
- GRB7 (growth factor receptor bound protein 7)
- HBB (hemoglobin subunit beta)
- HILPDA (hypoxia inducible lipid droplet associated)
- HK2 (hexokinase 2)
- HLA-DQA1 (major histocompatibility complex, class II, DQ alpha 1)
- HMOX1 (heme oxygenase 1)
- HSP90AB1 (heat shock protein 90 alpha family class B member 1)
- HSPA1A (heat shock protein family A (Hsp70) member 1A)
- HSPA6 (heat shock protein family A (Hsp70) member 6)
- HSPA8 (heat shock protein family A (Hsp70) member 8)
- HSPH1 (heat shock protein family H (Hsp110) member 1)
- IER2 (immediate early response 2)
- IER5 (immediate early response 5)
- IGKC (immunoglobulin kappa constant)
- IGL (immunoglobulin lambda locus)
- JUN (Jun proto-oncogene, AP-1 transcription factor subunit)
- JUNB (JunB proto-oncogene, AP-1 transcription factor subunit)
- JUND (JunD proto-oncogene, AP-1 transcription factor subunit)
- KDM3A (lysine demethylase 3A)
- MFAP2 (microfibril associated protein 2)
- MMP10 (matrix metallopeptidase 10)
- MMP12 (matrix metallopeptidase 12)
- MXI1 (MAX interactor 1, dimerization protein)
- NACA (nascent polypeptide associated complex subunit alpha)
- NDRG1 (N-myc downstream regulated 1)
- NFIL3 (nuclear factor, interleukin 3 regulated)
- PLEKHO1 (pleckstrin homology domain containing O1)
- PLIN2 (perilipin 2)
- PLXNA1 (plexin A1)
- POLR1D (RNA polymerase I and III subunit D)
- PPP1R15A (protein phosphatase 1 regulatory subunit 15A)
- PRG2 (proteoglycan 2, pro eosinophil major basic protein)
- PTN (pleiotrophin)
- PTPRO (protein tyrosine phosphatase receptor type O)
- RGCC (regulator of cell cycle)
- RHOB (ras homolog family member B)
- RNASE1 (ribonuclease A family member 1, pancreatic)
- SDC1 (syndecan 1)
- SELENBP1 (selenium binding protein 1)
- SERPINF1 (serpin family F member 1)
- SERTAD2 (SERTA domain containing 2)
- SFRP4 (secreted frizzled related protein 4)
- SLC27A3 (solute carrier family 27 member 3)
- SLC6A8 (solute carrier family 6 member 8)
- SPRY1 (sprouty RTK signaling antagonist 1)
- STS (steroid sulfatase)
- SULF1 (sulfatase 1)
- TRIB1 (tribbles pseudokinase 1)
- TRIB3 (tribbles pseudokinase 3)
- TSC22D3 (TSC22 domain family member 3)
- VEGFA (vascular endothelial growth factor A)
- XIST (X inactive specific transcript)
- ZFP36 (ZFP36 zinc finger CCCH-type)
- ZNF395 (zinc finger protein 395)

Decreased expression (64):
AKR1B1, ALCAM, ARHGAP29, ARL6IP1, ASPH, BASP1, CAV1, CDC14B, CDH2, CDKN2C, CLU, CPS1, CRIP1, DAPK1, DKK1, DNMT3B, EHBP1, FLRT2, GRWD1, ID2, IGFBP6, IL6ST, IRS2, JADE1, KIF5C,
KIFBP, KRT10, KRT7, LAMB1, LIPG, LMO2, MARCKSL1, MSH6, NDN, PKN2, PRKCH, PTCH1, PTGES, RANBP6, RARRES1, RGS2, RHOBTB3, RUVBL1, SCYL3, SEPTIN11, SERPINE2, SET, SFRP1, SHQ1, SLC26A2,
SORBS1, SRPX, SRSF6, TBC1D4, TCN1, TFPI, TGFBR2, TLE1, TMEM260, TMEM47, TNC, TSPAN13, TSPAN4, VCAN

Gene list: BRD-K01877528_TL_HRAS26 BRD-K01877528_HCC515_6.0_h_10.0_um
